# CRCGN010_HEPG2_24H:E19

Organism: Homo sapiens
Source: Harmonizome dataset Carcinogenome Chemical Perturbation Carcinogenicity Signatures
Set type: small molecule perturbation
Association: gene-small molecule perturbation associations by differential expression of gene following small molecule perturbation
Measurement: gene expression by L1000 assay

n-nitrosopiperidine 39.8 um perturbation at 24 h in HEPG2 (Carcinogenome)

Increased expression (28):
DYNLT3, UBQLN2, LCN2, CBR3, HERC6, CXCL2, ABCC5, CHMP6, SMARCD2, GFOD1, ALDOC, INPP4B, ZFP36, ZNF589, NOSIP, NOL3, GPATCH8, TIAM1, DMTF1, LOC122526780, MAPKAPK5, HLA-DMA, CEBPD, MYLK, SPTAN1,
ANO1, CHN1, IFI44

Decreased expression (23):
CNDP2, GTPBP8, ADI1, DNAJA3, MRPS2, PPP2R3C, CASP7, DNM1L, PKIG, DERA, HSD17B11, RAI14, TOR1A, EIF5, MTFR1, ERC2, FOS, GDF15, FIS1, NGRN, TM9SF3, YARS2, PDZD2
